# Data Gbscc Patients India GSE101547 1

Organism: Homo sapiens
Source: Enrichr library RNAseq Automatic GEO Signatures Human
Set type: genes differentially expressed between conditions of a GEO RNA-seq study

Up-regulated or higher (250):
ABO ACADVL ACP3 ACSL3 ACVR2A ADCY6 AGAP1 ALAD ALDH3A1 ALDH3A2 ALDH6A1 AMOT ANKFN1 ANKRD6 ANKS1B AQP4 ARHGEF26 ARSF ASPNAT ATP13A4 BARX2 BCKDHB BEX4 BOC BTC
C1QTNF7 CA13 CAB39L CACNB4 CAPN5 CAPN6 CCDC85A CEACAM1 CEP15 CES1 CGNL1 CIPC CLCA4 CLDN7 CLEC3B CNNM1 CNTFR CNTNAP3B COBL COL21A1 CPEB3 CRACDL CRNN CRY2 CRYBG3
CRYM CTDSPL CTTNBP2 CUEDC1 CYP2J2 CYP4B1 CYP4F12 DBNDD1 DDAH1 DDAH2 DEPTOR DLG2 DMTN ECHDC2 EDA EFHC2 EMP1 ENTREP1 EPB41L1 EPB41L4A EPHX1 EPHX2 ETFDH FAM107A FAM149A
FAM3B FCER1A FNDC4 FOXO4 FUT3 FUT6 FXYD1 GALNT12 GAMT GATM GGT6 GGTA1P GIPC2 GLS2 GNAL GPD1L GPHN GPRASP2 GPT GREM2 GSTM5 GULP1 HACE1 HADH HDAC11
HLF HPGD HS3ST6 ID4 IL17RC IL17RD INSYN1 ISL1 KCTD3 KLHDC8A KRT4 L3MBTL4 LMBRD1 LMOD1 LONRF1 LONRF2 LRP1B LRP3 LRRN4CL LTBP4 MACROD1 MAGI1 MAL MAML3 MAOB
MAPT MATN2 MEIS1 MGLL MGST2 MPC1 MTARC2 MUC21 MYH14 NEXMIF NFIA NFIC NFIX NLGN1 NRG2 NTRK3 NUCB2 NYNRIN OCA2 OSR1 OTX1 OXGR1 PALM PALMD PAX9
PBX1 PCDH19 PCDHGB4 PCDHGB6 PCLO PCSK2 PDCD4 PEBP1 PER2 PGAP3 PHKB PHYHD1 PHYHIP PITX2 PKHD1L1 PLA2G12A PLAAT1 PLAC9 PLAGL1 PLEKHA6 PLEKHA7 PLEKHG6 PLP1 PLPP3 PPM1L
PPP1R13B PPP1R3C PRICKLE4 PRKN PRLR PSD3 PTN PTPRS RAB4A RBM20 REEP6 RGMA RMND5B RNF103 ROBO2 RP11-255H23.2 RPS6KA6 RRAGD RXRG SAMD5 SASH1 SCNN1B SEC14L5 SECISBP2L SERPINA5
SH3BGRL2 SHROOM3 SIK2 SLC16A14 SLC25A23 SLC27A6 SLC2A4 SLC35C1 SLC7A4 SMIM10L2A SMIM10L2B SORBS1 SORT1 SPRY2 ST3GAL4 STK32A STOX2 SUDS3 SYDE2 SYNGR1 SYTL4 TCEA3 TGFBR3 THSD4 TJP3
TLE2 TLE5 TMPRSS11A TMPRSS11B TMPRSS2 TMTC2 TP53INP2 TPD52L1 TPPP TRAK1 TRPV6 TYRP1 UBE2D4 UBL3 USP54 VSIG10 WASF3 WDR13 YBX2 ZBTB7C ZDHHC11B ZNF502 ZNF681 ZNF711 ZSCAN18

Down-regulated or lower (250):
MMP9, MCM5, MKI67, HASPIN, PCED1B, SP100, PSMA6, NDE1, WASHC4, LAMB1, DNAH17, ATP6V1C1, SHCBP1, CXCL10, PIF1, PDLIM7, MCUB, PDPN, HTR7, AIM2, FHOD1, IFI30, PTHLH, PTK7, RAB33A,
PARP12, LOXL2, KIF14, SP140, SH2D2A, POLD1, SPP1, LPCAT1, LAMP3, SERPINH1, THBS2, TACC3, RAC2, FBXO6, CYRIB, CCDC18, MBD4, DNMT1, LIPG, PARP14, SNX10, TAP2, IFNGR1, ACOT7, RECQL,
YEATS2, TYMP, IFIH1, STAT2, VPS16, PIK3CD, CFAP251, CENPK, CTSC, HELZ2, NLRC5, MTHFD1L, PABIR3, CCM2, IER5L, IDO1, BCAT1, MMP12, APOL1, CCR8, C1QTNF6, TAP1, MAD2L2, GSDME, HERC5,
LRRC8C, IFI35, SLC15A3, MICAL2, DDIT4, OSTM1, LIMK1, BMP1, FMNL3, FXYD5, EPSTI1, ADAM10, CGAS, TREM2, GBP5, COL5A2, PLAU, LAMC2, ITGA1, MMP10, OFCC1, FBXO5, POU2F2, UBASH3B, CIAO2A,
STK17A, MOB3B, CXCL13, FMNL2, PCDHGC5, SLC2A9, COLGALT1, ADAMTS6, IRF3, MIIP, CNGB1, AGTRAP, TNFAIP8, MYBL2, CASP7, GTSE1, TM4SF19, SLC20A1, GZMB, IL27RA, TNFRSF12A, PTPN22, LYPD1, LIPA, PKMYT1,
HMGA2, CASP8, CDKN3, OASL, APBA2, MSN, TBK1, TRANK1, DNMT3B, ADAMTS12, TRIM21, CD80, CCN4, ADAM19, PSMB8, UBE2L6, COTL1, PLA2G7, SIRPA, CEP135, VAV2, HOMER3, PML, KYNU, SPRY4,
CDC25B, ISG20, USB1, GRAP, GSDMD, ADAM8, MB21D2, BAX, TCIRG1, ADPGK, PRIM1, OSBPL3, RGS3, SLC15A4, VSIG1, PAG1, DDX60L, ARPC1B, PFN1, VDR, COL5A3, TUBB3, TLR2, C2CD3, GPR39,
INHBA, STIL, RIGI, NMI, WARS1, IL21R, ACP5, PSME2, ARHGEF1, MMP1, HMGXB3, RELT, FCGR3A, DCBLD1, FANCA, CEP55, TMC6, GPRIN1, ICOS, SLC28A3, PROCR, PXDN, BST2, BLM, GLS,
SLC38A7, SP110, PLXNA1, IRF7, COL27A1, NID1, TRIO, TOR1A, RDH16, MOB3A, RNF213, RGS19, PSMA4, RUNX3, STAT1, ADAM12, NCAPH, COL4A2, COL4A1, SEMA7A, PSMB9, TPST2, ADA, CYBC1, GBP1,
SERPINE1, FOXN2, DDX39A, P3H1, KNTC1, HOXB7, GLIPR1, CBX3, ACOT9, ZNF200, TRIM22, IKBIP, FLNA, TMSB10, CD38, AURKA, CD276, PYCARD, CHST11, SNX29, SP140L, CLSPN, PCDH17, CTLA4, DPF1

Study: GSE101547
